HINFP (DataSet_03_122)
Homo sapiens, KnockTF

Method: differential expression after knockdown or knockout of a transcription factor or cofactor; direction is not given

Most changed genes, in the source's order (500):
GDF15 DHRS2 PSG3 PKD1L1-AS1 UCA1 PSG5 SCG2 DPP4 PLA2G4A ARHGEF35 H3C11 F2RL1 H2BC21 MAMDC2 LIPH C1S H2BC12 CNN1 PSG4 KRT81 LAPTM5 H3C4 H1-10 PLSCR4 AMTN
CLDN1 CHI3L1 ANGPTL4 CRABP2 IL11 H2BC14 IL1B ARHGEF5 RPS3A PLCB4 CRYAB HTR1D FBF1 CYP1B1 HINFP OCLN TMEM40 IL7R MACIR CRIP2 ZNF765 CLDN11 ADAMTS14 ABTB3 SLC41A2
CLU ACSL5 ITGB4 PPP1R3C DAAM2 NPR3 PGM5 PSG1 RGS7 DCDC2 PTGIS MCAM GNB3 IL1RAPL1 ARRDC4 PMS2P4 GALNT3 PCDHB5 PTGS2 C1orf116 KCNH1 TROAP H2AC17 CPM DHRS4L2
FZD4 CCR4 SPINT2 VSIR INSIG1 LRCH2 TECPR2 SLC16A14 SAMD9 NPTX1 NALCN ABCA1 STMN3 PCDH1 RP2 MYB GPR160 TUBG2 GRIN2A S1PR3 MEG3 DRAM1 HES1 CLCF1 FEN1
TMEM183A NDRG1 CFDP1 IL1A TXNRD3 DDIT4L RAP1B CACNG7 REEP2 PLXNA2 CLSTN2 TMTC3 NNMT ZNF175 ADAM12 CAMK2A ATP1A3 SNAI1 TGFBR3 PCDHA1 ADM PADI3 POU6F1 H4C8 RMND5A
VTRNA1-3 PXMP2 GSTM4 TNFRSF10A SCN9A NDUFB8 BHMT2 GPRC5B KIF18B THSD1 SIRPG KREMEN1 CPA4 MXD3 HERC5 SNX30 RNF157 ZNF185 E2F2 NRGN TSPAN1 HSPB6 TMEM229B CDRT15 NBL1
KRTAP1-5 IFIT3 RAB30 NIPAL3 CD46 DPY19L2P2 HSPE1 SLC39A6 SH3BP5 MN1 AKTIP H2AC11 PPL PSG8 CLN8 ETV1 CEACAM20 CGB7 NXNL1 DCAKD ZNF485 SERPINA1 KLF9 CXADR TMOD2
RPL22 INPP5D ST6GAL2 CADM1 CHIC2 ATRX TPD52L1 RAB20 GPRASP2 SCN3A LAMC1 TMEM143 PABPN1 FOS ALDH1A3 KRTAP9-1 PGAP2 H2BC26 PXK SECTM1 PRUNE2 LYST PDE7B MIR134 ZSCAN30
VDR DNALI1 FAM177A1 DHRS3 AK5 WDR26 LIFR PDCD4 MXI1 ZNF618 KRTAP10-9 ASB12 RPL36A DPPA3 GSN ESPL1 H1-0 TMEM232 SOX7 STOM NR3C2 PNPLA4 RBPMS2 MMP24 TMEM67
H2BC8 RUNDC1 CMKLR1 F11R GGCT GMFG CNNM1 COL8A1 AHRR BMPER DUSP5 CTH ARRB1 ADCY9 CYP1A1 ESCO1 DEPDC1B POM121L9P IFIT2 TP73 OSR1 PDP2 FAM135A ERC1 BTD
SUV39H1 TXLNA ROPN1L TXNIP SNAPC1 RAET1E SGIP1 DRC3 MAPK13 PRR14 ALPP SERPING1 SLC16A6 RPP25 FBRS LY96 ZNF350 FAM20C NUDT17 SH2D4A OBP2B SYT16 RGS2 ABHD5 SOCS1
ALKBH2 RAD54B SLC25A35 FANCE KLK6 CDCP2 GK3 JUND SERPINB1 LBX2 NAALADL2 MYPN MAP3K1 SHISA2 APOLD1 APBB1IP CYB5A SLC14A1 NAPG PRELID2 GPRC5C E2F8 CXCL1 NEDD4 USP11
CDH10 TMEM138 TIMP4 PAQR4 NSF NRXN3 RNF122 H19 NPC1 SRPX2 AHNAK2 NUAK2 CBS CYTH3 RHBDD2 RAB27B TTYH2 SPHK2 KRTAP10-12 PKMYT1 PLD1 PFKFB3 HSPB7 FOSB DBF4B
MEIS3P1 IL38 TSPAN15 LCAT HOXA1 PITPNM3 ARSI RNFT2 TGFBR2 TPSD1 SLC19A1 EPAS1 FAM167A LPXN TNFRSF11A C6orf136 NHSL2 GLDC RPSA SLC4A7 OSTM1 CENPA PCBD1 RPS2 ZNF75D
NFASC GLIS1 HMGN5 DISP2 STX7 PARP1 COL6A3 KRT19 CD33 TMEM156 ZBTB5 PKP2 GRB14 CERT1 LEF1 ABCC4 PDLIM3 C21orf58 ERCC6 RUNX2 TAF5 FNDC3A MSC BCL3 TCN2
PPIC FBXO42 SLC43A1 SESN1 TSPYL4 GLI1 LIF LGMN ZNF670 WNT5B ETV4 ZNF576 MFSD2A KRTAP5-10 FILIP1L UBE2C POU5F1B E2F1 ARHGAP29 LGR4 PRKCH SLC2A12 SERTAD4 ZNF876P MTM1
STK17A RFPL3 ABLIM1 PRR4 STING1 CPT1A ATP1B2 TTLL7 SLC2A4RG JAG1 SFXN2 CNOT3 GAL3ST4 CELA3B TBC1D8B PPIL6 TEAD2 NECAP1 TDRD7 ZBED3 GATA6 EME1 DICER1 DST SPTLC3
ANXA9 MPP1 UBL3 WDR17 FOXA1 LAMA4 ATP6V0E2 CSGALNACT2 AOX1 SHANK1 BBS10 ZNF575 TGFA SMARCD3 DPYSL4 FZD8 ABHD4 NCF2 BTBD8 TSLIG3C LONRF1 INPP5J CDA OLFML2A CUBN
PROS1 CD82 BOK EDA2R FERMT2 CCDC134 SLC35A3 CPEB2 LHB EGR1 MCM10 ANKRD46 OCEL1 PCDHB14 CENPM SLC44A3 BMP6 PPP1R11 NPAS4 ECM1 OGG1 VAMP1 SPOCK3 PSG2 TRAPPC2
AURKB ZNF558 PIGM PATZ1 NFATC4 SEMA4G UCN NR4A2 TNFAIP8 HOXD8 MYBL1 GDPD5 PSRC1 LAMB3 DTWD1 ANKRD18A COTL1 ABHD6 MSX2P1 POLD1 LINC02915 GHDC NUF2 MAPK8IP1 CRHBP
